Organism: Homo sapiens
Source: Harmonizome dataset LINCS L1000 CMAP CRISPR Knockout Consensus Signatures
Set type: gene perturbation
Association: gene-gene associations by differential expression of gene A following perturbation of gene B
Measurement: gene expression by L1000 assay

Increased expression (249):
KRT7, STK10, LPAR6, XIC, CSTA, DEFB1, ALDH1A3, TNFSF10, KRT13, RB1, IGF2BP3, WASHC4, SLPI, TFAP2C, NID2, CASP10, TPM2, VLDLR, LGALS3BP, SFRP1, GABRP, PIP, PITX1, ABCG2, SVIL,
PDE4B, ZNF185, PBX3, CRYAB, RCBTB2, PLAAT4, CCL5, KCTD12, MAL, LY6D, CSGALNACT1, UPK1B, MEIS2, DAPK1, MSMB, PLK1, STOM, CAV2, PREPL, MYOF, SYNM, GPRC5B, EIF5A, FXYD5, OAS2,
GUCY2C, STATH, ADD3, DUSP5, EVI2A, COL15A1, TARBP1, INAVA, GFPT2, TACSTD2, CTSS, SPRR3, KRT15, AKR1B10, MYBPC1, SERPINB2, HSPA6, TNNC1, TBC1D31, ACTG2, GALNT7, ADA, MX2, CNPY3, LAMA4,
OPTN, IKBKE, IFI16, ARHGAP15, CFD, MAGEA3, AQP3, THBS2, C3, MYH10, POPDC3, ADIPOQ, PYCARD, KLF2, CMAHP, RGS1, SAMHD1, DHTKD1, EGFL6, SMAD3, MAGEA12, DHRS3, HSPA1A, NVL, KLK10,
ALDH3A1, TTN, CHP1, LMCD1, IKZF1, MUC4, LGALS13, EPCAM, IL2RG, OSR2, TFPI2, LCN2, ERAP2, DHDDS, CX3CR1, DNAJB4, RGS4, SAMD9, RBMS1, AKAP12, CXCL11, IRS2, TRIM16, PSMB9, PRR4,
MZB1, PTBP3, MCM10, RRAD, IRF1, OPN3, TRAM1, TADA2A, NLRP2, ARHGEF6, GYPC, MCAM, GPRC5A, AKT3, GABRE, LTF, VNN1, ANXA1, DES, RELB, CAV1, ISG20, ACLY, DOCK10, OPHN1,
AMPD1, RHCG, CLCA2, GNPTAB, PTGES, SP140L, RDX, POU4F1, PDE4DIP, SMC1A, LAIR1, HACD1, CNTN1, CALB2, GALNT14, UBE2L6, GZMA, EXO1, ITM2C, SORL1, S100P, NR4A2, GNA13, IL15, SLC2A5,
CARS2, HOXA1, FMO2, JCHAIN, ELF3, MUC16, DIPK1A, S100A7, CHEK1, WIPF1, PSCA, ANXA10, COG7, NIBAN1, PDZD2, KRT14, CA6, CXCL10, GDI2, EFEMP1, JAK2, NMRK1, TM4SF4, C3orf52, PRB4,
ADAM10, SELPLG, SCD5, MPDZ, SELL, OGA, APOL2, GIMAP4, B4GALT4, FERMT2, FDX1, LAPTM4B, CD48, SCN3A, FOSB, CALML5, FXYD3, APOL6, PTGER2, GALC, ITIH5, COMMD3, RHOA, PHF11, TMPRSS4,
CHST11, TRIM38, PPFIBP2, UBASH3A, MUC5AC, ICAM2, MKI67, ATP5F1C, YPEL5, PCTP, IGLL1, SH3TC1, TFF1, PRB3, KAT7, SCGB2A1, TPM4, PLP1, RPP38, SLC1A5, NAGK, WFDC2, SPART, CYBB

Decreased expression (249):
CXCL14, SELENOP, RNASE1, CHI3L1, TPSAB1, FABP1, TGFBI, PTGS2, DACH1, MMP9, RPS4Y1, AGT, PRR7, PCP4, GSTT1, MAP7, TLCD3A, TMEM176B, CST3, EIF1AY, ELN, ABHD6, TMEM176A, MT1E, IL17RB,
OLFM4, DNASE1L3, TYRP1, ENOPH1, NINJ2, PHACTR2, MARCKSL1, ALB, SELENBP1, LGR5, ABCB1, SLC75A1, LMO3, TMSB15A, TFF3, ENPP1, DNAJC12, CHN2, HNMT, SOX9, MT1F, IGFBP2, SPON2, TTR, RTL8C,
MICAL2, UGT2B17, EFNB2, EPHB2, ANXA5, IGFBP5, CPVL, TMEM158, CPB1, PAH, CD320, C4BPA, GGH, KDM5D, PDGFD, BEX1, KIF1A, MT1G, HEPH, CLCA1, PIN1, BCAT2, ATP8A1, PLPP3, ABCA2,
SATB2, QPCT, GCA, TBX3, CPA3, LOXL1, OLFM1, RNF43, SLC7A8, MT1H, CTSZ, PID1, SMAD7, SLC20A1, FUCA1, PKM, APOM, TUBB4B, COMP, ATP5ME, APOC3, AHSG, AMACR, SDC3, A2M,
CANT1, GNAS, TBC1D16, APOB, SPINK1, LPAR1, DEFA5, MSX1, AMBP, CD209, ORM1, ABAT, SPINK4, CAMKK2, PIPOX, CAMK1, SCAND1, EVA1B, SDC2, REG3A, FSTL1, TNFAIP6, APOA1, DEFA6, MT1M,
MT3, ACTN4, SLCO4A1, SIRT3, GRIA2, BRD4, COG2, MT1HL1, COL18A1, MAEA, TXNDC9, ABHD2, ATP6V0E2, PRDX2, POLR2L, CDKN2C, TUBB3, CD9, PLA2G7, CDH2, LMO2, GNA11, CACNA2D2, ZG16, FST,
MXRA5, BGN, SYBU, RAPSN, ANPEP, SEMA4C, SERPINA1, TUBA4A, COL3A1, PDE2A, DYNC1LI2, IMPA2, SERPIND1, CRYL1, SYNJ2, NDE1, CAMK2B, SLC27A2, APOH, CLC, COMMD8, ACSL5, NEO1, DNAJB14, PTN,
PFN1, SULT2A1, CD84, SERPINC1, PCK2, GLB1L2, MGAT4B, HPN, CBX6, GNG10, KRT17, UGDH, PDPK1, CTBP1, LOC283683, TSPYL4, NPY1R, GDF15, STAG2, SERPINB5, BBLN, IFITM3, PLS3, PRRC2A, MYO1D,
CDCA4, KRT1, CHKB, APOA2, LYZ, CTSH, KHDRBS3, CMTM6, TUBB2B, HMGB3, SEPTIN10, CD99, KIF5B, MAPT, ACTN1, ZIC1, RAP2A, REC8, MFHAS1, GPR37, TADA3, SLC26A3, CADM1, RTL8A, CCL21,
EPHX1, NMU, PMEL, EPHA4, HMGB1, TACC3, AVL9, A1CF, PLAT, MMP3, GTF2IRD1, AURKAIP1, GLUL, AGRN, ADGRF5, KRAS, AFP, LPCAT1, NECTIN3, SEZ6L2, TIMP3, MTTP, RNF128, AKR7A2

Gene list: ARPC5
actin related protein 2/3 complex, subunit 5, 16kDa. This gene encodes one of seven subunits of the human Arp2/3 protein complex. The Arp2/3 protein complex has been implicated in the control of actin polymerization in cells and has been conserved through evolution. The exact role of the protein encoded by this gene, the p16 subunit, has yet to be determined. Alternatively spliced transcript variants encoding different isoforms have been observed for this gene. [provided by RefSeq, Jul 2012] (NCBI Entrez Gene Database, 10092)
Link: https://ncbi.nlm.nih.gov/gene/10092
